# AA-18-GQ83_0.01uM

Organism: Homo sapiens
Source: Harmonizome dataset NIBR DRUG-seq U2OS MoA Box Gene Expression Profiles
Set type: drug perturbation
Association: gene-drug perturbation associations by differential expression of gene following drug perturbation
Measurement: gene expression by RNA-seq

Dose=0.01uM, N-[5-(dimethylamino)pentyl]-5-thiophen-2-yl-1,2-oxazole-3-carboxamide (Novartis, 24859443)

Increased expression (39):
- GAPDH (glyceraldehyde-3-phosphate dehydrogenase)
- TMSB10 (thymosin beta 10)
- BATF (basic leucine zipper ATF-like transcription factor)
- RPS16 (ribosomal protein S16)
- TKTL1 (transketolase like 1)
- NEURL3 (neuralized E3 ubiquitin protein ligase 3)
- UBC (ubiquitin C)
- EGR4 (early growth response 4)
- OR2B6 (olfactory receptor family 2 subfamily B member 6)
- PPIH (peptidylprolyl isomerase H)
- OAZ1 (ornithine decarboxylase antizyme 1)
- RPL18A (ribosomal protein L18a)
- RPS2 (ribosomal protein S2)
- RPS18 (ribosomal protein S18)
- FAU (FAU ubiquitin like and ribosomal protein S30 fusion)
- FKBP1A (FKBP prolyl isomerase 1A)
- MYL2 (myosin light chain 2)
- MRPL52 (mitochondrial ribosomal protein L52)
- TERT (telomerase reverse transcriptase)
- CXCL8 (C-X-C motif chemokine ligand 8)
- NDUFA11 (NADH:ubiquinone oxidoreductase subunit A11)
- IL23A (interleukin 23 subunit alpha)
- BRINP2 (BMP/retinoic acid inducible neural specific 2)
- KRT18 (keratin 18)
- SLC6A3 (solute carrier family 6 member 3)
- MYL9 (myosin light chain 9)
- ZNF90 (zinc finger protein 90)
- RPS11 (ribosomal protein S11)
- RPL37A (ribosomal protein L37a)
- RPS5 (ribosomal protein S5)
- TRAP1 (TNF receptor associated protein 1)
- RPS15 (ribosomal protein S15)
- NUP93 (nucleoporin 93)
- DLGAP2 (DLG associated protein 2)
- ADRM1 (ADRM1 26S proteasome ubiquitin receptor)
- POLR2L (RNA polymerase II, I and III subunit L)
- THOC6 (THO complex subunit 6)
- GSTP1 (glutathione S-transferase pi 1)
- CIART (circadian associated repressor of transcription)

Decreased expression (6):
EMP2, ARHGEF7, MTHFD2, VPS35, SGCB, NCAPH

Link: https://pubchem.ncbi.nlm.nih.gov/compound/24859443
